Gene list: CRCGN008_HEPG2_24H:B18
Species: Homo sapiens
Database: Harmonizome dataset Carcinogenome Chemical Perturbation Carcinogenicity Signatures
Description: metronidazole 1.28 um perturbation at 24 h in HEPG2 (Carcinogenome)
Set type: small molecule perturbation
Association: gene-small molecule perturbation associations by differential expression of gene following small molecule perturbation
Measurement: gene expression by L1000 assay

Increased expression (101):
- GSTZ1 (glutathione S-transferase zeta 1)
- E2F2 (E2F transcription factor 2)
- LAP3 (leucine aminopeptidase 3)
- PIK3R4 (phosphoinositide-3-kinase regulatory subunit 4)
- OXCT1 (3-oxoacid CoA-transferase 1)
- CBR3 (carbonyl reductase 3)
- MYLK (myosin light chain kinase)
- AMDHD2 (amidohydrolase domain containing 2)
- ABCC5 (ATP binding cassette subfamily C member 5)
- BTK (Bruton tyrosine kinase)
- CAPN1 (calpain 1)
- NCAPD2 (non-SMC condensin I complex subunit D2)
- ST3GAL5 (ST3 beta-galactoside alpha-2,3-sialyltransferase 5)
- PLS1 (plastin 1)
- EPN2 (epsin 2)
- UBQLN2 (ubiquilin 2)
- RPP38 (ribonuclease P/MRP subunit p38)
- IL1B (interleukin 1 beta)
- CIAO3 (cytosolic iron-sulfur assembly component 3)
- ARL4C (ARF like GTPase 4C)
- DNM1 (dynamin 1)
- HTRA1 (HtrA serine peptidase 1)
- MELK (maternal embryonic leucine zipper kinase)
- VPS28 (VPS28 subunit of ESCRT-I)
- ITGAE (integrin subunit alpha E)
- NMU (neuromedin U)
- SNAP25 (synaptosome associated protein 25)
- CHN1 (chimerin 1)
- FRS2 (fibroblast growth factor receptor substrate 2)
- MUC1 (mucin 1, cell surface associated)
- ZBTB35 (zinc finger and BTB domain containing 35)
- TBC1D31 (TBC1 domain family member 31)
- ARHGEF2 (Rho/Rac guanine nucleotide exchange factor 2)
- SFTPB (surfactant protein B)
- FOXJ3 (forkhead box J3)
- DRAP1 (DR1 associated protein 1)
- CD79B (CD79b molecule)
- LYN (LYN proto-oncogene, Src family tyrosine kinase)
- AKAP8 (A-kinase anchoring protein 8)
- SYK (spleen associated tyrosine kinase)
- GADD45A (growth arrest and DNA damage inducible alpha)
- NR3C1 (nuclear receptor subfamily 3 group C member 1)
- PMM2 (phosphomannomutase 2)
- SYNE2 (spectrin repeat containing nuclear envelope protein 2)
- PRKCH (protein kinase C eta)
- ETS1 (ETS proto-oncogene 1, transcription factor)
- SESN1 (sestrin 1)
- KRT7 (keratin 7)
- RFNG (RFNG O-fucosylpeptide 3-beta-N-acetylglucosaminyltransferase)
- KIF5C (kinesin family member 5C)
- MAPK7 (mitogen-activated protein kinase 7)
- EMC10 (ER membrane protein complex subunit 10)
- DGKG (diacylglycerol kinase gamma)
- ADORA3 (adenosine A3 receptor)
- OXTR (oxytocin receptor)
- AMPH (amphiphysin)
- SYN1 (synapsin I)
- GNA15 (G protein subunit alpha 15)
- CRB1 (crumbs cell polarity complex component 1)
- NKRF (NFKB repressing factor)
- SORBS3 (sorbin and SH3 domain containing 3)
- OMG (oligodendrocyte myelin glycoprotein)
- KCNQ3 (potassium voltage-gated channel subfamily Q member 3)
- PRPSAP2 (phosphoribosyl pyrophosphate synthetase associated protein 2)
- SRC (SRC proto-oncogene, non-receptor tyrosine kinase)
- PHKG1 (phosphorylase kinase catalytic subunit gamma 1)
- ZNF589 (zinc finger protein 589)
- SYNDIG1 (synapse differentiation inducing 1)
- AMH (anti-Mullerian hormone)
- TAC4 (tachykinin precursor 4)
- UPF2 (UPF2 regulator of nonsense mediated mRNA decay)
- APLNR (apelin receptor)
- RFC4 (replication factor C subunit 4)
- LYL1 (LYL1 basic helix-loop-helix family member)
- DNTT (DNA nucleotidylexotransferase)
- NR2C2 (nuclear receptor subfamily 2 group C member 2)
- LPAR3 (lysophosphatidic acid receptor 3)
- NOPCHAP1 (NOP protein chaperone 1)
- ZNF365 (zinc finger protein 365)
- H1-4 (H1.4 linker histone, cluster member)
- RBM15 (RNA binding motif protein 15)
- SNCA (synuclein alpha)
- IKZF1 (IKAROS family zinc finger 1)
- WASHC5 (WASH complex subunit 5)
- H1-5 (H1.5 linker histone, cluster member)
- ZBED2 (zinc finger BED-type containing 2)
- TUT7 (terminal uridylyl transferase 7)
- IL1A (interleukin 1 alpha)
- PHF13 (PHD finger protein 13)
- ELF4 (E74 like ETS transcription factor 4)
- BIK (BCL2 interacting killer)
- CLDN14 (claudin 14)
- CTCF (CCCTC-binding factor)
- NSG2 (neuronal vesicle trafficking associated 2)
- NLGN1 (neuroligin 1)
- CD72 (CD72 molecule)
- SLC12A5 (solute carrier family 12 member 5)
- FFAR1 (free fatty acid receptor 1)
- CCDC106 (coiled-coil domain containing 106)
- CRLF3 (cytokine receptor like factor 3)
- RAB33A (RAB33A, member RAS oncogene family)

Decreased expression (48):
CD320, TARBP1, THAP11, TIMM9, SLC7A5, IARS2, LDHD, ADI1, NT5DC2, SLC35F2, MAPK13, ILK, SPAG4, CASP7, MAP7, OXA1L, SUPV3L1, ICAM3, HLA-DMA, ZMIZ1, LSM5, ACOX2, CHPT1, GIPC2, RNF167,
SNRPC, ZNF165, ISL1, FIS1, PPT2, VAT1, TSKU, ARHGEF28, CTNNAL1, ALDH1A1, ANXA6, HYAL2, RWDD1, MAP3K5, SRSF9, TM9SF2, GLOD4, CLIC4, YAP1, AGMAT, TCEAL4, EIF4EBP1, RASIP1
